# CPC012 PC3 6H-BRD-K94991378-10.0

Organism: Homo sapiens
Source: Enrichr library LINCS L1000 Chem Pert
Set type: genes differentially expressed after treatment with a drug or compound
Resource: https://clue.io/

Up-regulated or higher (65):
- DNAJC4 (DnaJ heat shock protein family (Hsp40) member C4)
- DSG2 (desmoglein 2)
- GPR107 (G protein-coupled receptor 107)
- CRYZ (crystallin zeta)
- BSPRY (B-box and SPRY domain containing)
- PHGDH (phosphoglycerate dehydrogenase)
- PTK2B (protein tyrosine kinase 2 beta)
- NOTCH1 (notch receptor 1)
- CCL25 (C-C motif chemokine ligand 25)
- UBQLN2 (ubiquilin 2)
- HSP90B1 (heat shock protein 90 beta family member 1)
- NREP (neuronal regeneration related protein)
- CXCR4 (C-X-C motif chemokine receptor 4)
- GOLGB1 (golgin B1)
- CCDC59 (coiled-coil domain containing 59)
- UBE2C (ubiquitin conjugating enzyme E2 C)
- FOXC2 (forkhead box C2)
- APOE (apolipoprotein E)
- GJB3 (gap junction protein beta 3)
- HNF4G (hepatocyte nuclear factor 4 gamma)
- HOMER2 (homer scaffold protein 2)
- DVL1 (dishevelled segment polarity protein 1)
- CRYGC (crystallin gamma C)
- CLCA2 (chloride channel accessory 2)
- IGHM (immunoglobulin heavy constant mu)
- RITA1 (RBPJ interacting and tubulin associated 1)
- AMDHD2 (amidohydrolase domain containing 2)
- ATP1A1 (ATPase Na+/K+ transporting subunit alpha 1)
- ADH5 (alcohol dehydrogenase 5 (class III), chi polypeptide)
- NR0B1 (nuclear receptor subfamily 0 group B member 1)
- CNGB3 (cyclic nucleotide gated channel subunit beta 3)
- C11orf71 (chromosome 11 open reading frame 71)
- BRWD1 (bromodomain and WD repeat domain containing 1)
- G6PC2 (glucose-6-phosphatase catalytic subunit 2)
- BAX (BCL2 associated X, apoptosis regulator)
- NOS3 (nitric oxide synthase 3)
- DUSP6 (dual specificity phosphatase 6)
- CRYGA (crystallin gamma A)
- ARID4B (AT-rich interaction domain 4B)
- REX1BD (required for excision 1-B domain containing)
- CLDN7 (claudin 7)
- EZH1 (enhancer of zeste 1 polycomb repressive complex 2 subunit)
- IGF1R (insulin like growth factor 1 receptor)
- DOCK9 (dedicator of cytokinesis 9)
- MNAT1 (MNAT1 component of CDK activating kinase)
- PRCP (prolylcarboxypeptidase)
- ABO (ABO, alpha 1-3-N-acetylgalactosaminyltransferase and alpha 1-3-galactosyltransferase)
- MELK (maternal embryonic leucine zipper kinase)
- ZNF586 (zinc finger protein 586)
- CDHR1 (cadherin related family member 1)
- AMZ2 (archaelysin family metallopeptidase 2)
- DICER1 (dicer 1, ribonuclease III)
- AKAP8L (A-kinase anchoring protein 8 like)
- ERLIN1 (ER lipid raft associated 1)
- CRYGB (crystallin gamma B)
- HNRNPA3 (heterogeneous nuclear ribonucleoprotein A3)
- JPT2 (Jupiter microtubule associated homolog 2)
- DDX19A (DEAD-box helicase 19A)
- PHKB (phosphorylase kinase regulatory subunit beta)
- ARL4C (ARF like GTPase 4C)
- HSPH1 (heat shock protein family H (Hsp110) member 1)
- POLG2 (DNA polymerase gamma 2, accessory subunit)
- C5 (complement C5)
- SMC1A (structural maintenance of chromosomes 1A)
- ECD (ecdysoneless cell cycle regulator)

Down-regulated or lower (34):
- P2RY2 (purinergic receptor P2Y2)
- CD164 (CD164 molecule)
- ERN1 (endoplasmic reticulum to nucleus signaling 1)
- QTGAL (queuosine-tRNA galactosyltransferase)
- AKR1A1 (aldo-keto reductase family 1 member A1)
- CYSLTR2 (cysteinyl leukotriene receptor 2)
- MAPKAPK2 (MAPK activated protein kinase 2)
- HS6ST1 (heparan sulfate 6-O-sulfotransferase 1)
- CD163 (CD163 molecule)
- ALDOA (aldolase, fructose-bisphosphate A)
- FXYD7 (FXYD domain containing ion transport regulator 7)
- ITPK1 (inositol-tetrakisphosphate 1-kinase)
- CD24 (CD24 molecule)
- C2CD2L (C2CD2 like)
- DKK3 (dickkopf Wnt signaling pathway inhibitor 3)
- IFT74 (intraflagellar transport 74)
- ATP9A (ATPase phospholipid transporting 9A)
- KNG1 (kininogen 1)
- IFNA14 (interferon alpha 14)
- FERMT2 (FERM domain containing kindlin 2)
- P2RY14 (purinergic receptor P2Y14)
- HNRNPL (heterogeneous nuclear ribonucleoprotein L)
- TJP1 (tight junction protein 1)
- ITSN1 (intersectin 1)
- AAGAB (alpha and gamma adaptin binding protein)
- IDH1 (isocitrate dehydrogenase (NADP(+)) 1)
- NPM1 (nucleophosmin 1)
- ITGA5 (integrin subunit alpha 5)
- ADSL (adenylosuccinate lyase)
- B3GALT2 (beta-1,3-galactosyltransferase 2)
- NRCAM (neuronal cell adhesion molecule)
- CTTN (cortactin)
- IDH2 (isocitrate dehydrogenase (NADP(+)) 2)
- BAIAP3 (BAI1 associated protein 3)
